Organism: Homo sapiens
Source: Harmonizome dataset Carcinogenome Chemical Perturbation Carcinogenicity Signatures
Set type: small molecule perturbation
Association: gene-small molecule perturbation associations by differential expression of gene following small molecule perturbation
Measurement: gene expression by L1000 assay

Increased expression (13):
- ST3GAL5 (ST3 beta-galactoside alpha-2,3-sialyltransferase 5)
- SPAG4 (sperm associated antigen 4)
- TBX2 (T-box transcription factor 2)
- HBA1 (hemoglobin subunit alpha 1)
- ACAA1 (acetyl-CoA acyltransferase 1)
- KDM5A (lysine demethylase 5A)
- HBB (hemoglobin subunit beta)
- FOS (Fos proto-oncogene, AP-1 transcription factor subunit)
- ITGA7 (integrin subunit alpha 7)
- DHDDS (dehydrodolichyl diphosphate synthase subunit)
- CCL19 (C-C motif chemokine ligand 19)
- FN3KRP (fructosamine 3 kinase related protein)
- CD2 (CD2 molecule)

Decreased expression (11):
WASHC4 HSPA8 ENOPH1 TRIB3 KRT14 HTRA1 PSIP1 MED17 FASN DLK1 ACTR6

Gene set: CRCGN017_MCF10A.TP53.M_24H:L11
isoprene 33.27 um perturbation at 24 h in MCF10A.TP53.M (Carcinogenome)
